Organism: Homo sapiens
Source: Harmonizome dataset NIBR DRUG-seq U2OS MoA Box Gene Expression Profiles
Set type: drug perturbation
Association: gene-drug perturbation associations by differential expression of gene following drug perturbation
Measurement: gene expression by RNA-seq

Increased expression (22):
- TARDBP (TAR DNA binding protein)
- FTH1 (ferritin heavy chain 1)
- TMSB10 (thymosin beta 10)
- ATF4 (activating transcription factor 4)
- PPIF (peptidylprolyl isomerase F)
- TAGLN2 (transgelin 2)
- EIF4G1 (eukaryotic translation initiation factor 4 gamma 1)
- FLII (FLII actin remodeling protein)
- ID3 (inhibitor of DNA binding 3)
- TNFRSF12A (TNF receptor superfamily member 12A)
- RPL29 (ribosomal protein L29)
- CSRP1 (cysteine and glycine rich protein 1)
- PYCR1 (pyrroline-5-carboxylate reductase 1)
- MT1E (metallothionein 1E)
- RPS19BP1 (ribosomal protein S19 binding protein 1)
- IRAK1 (interleukin 1 receptor associated kinase 1)
- KRT80 (keratin 80)
- SELENOW (selenoprotein W)
- TKT (transketolase)
- RIC8A (RIC8 guanine nucleotide exchange factor A)
- YBX3 (Y-box binding protein 3)
- PDLIM2 (PDZ and LIM domain 2)

Decreased expression (42):
MAGED1, RBP1, KRT17, LAMTOR4, FAM50A, PTRHD1, LGALS1, C12orf57, RPS16, VPS28, LSM7, ANAPC11, MRPL14, GSN, RPL18, MVP, UBB, TMEM256, AKR7A2, CST3, RPS5, NDUFA11, KRT10, SERPINB6, APOBEC3B,
RPS3, TMSB4X, S100A11, AURKAIP1, NPC2, PHPT1, PDXK, MAB21L4, CLTA, NDUFS2, ZNHIT1, CCT7, MYL6, SF3B5, DPM3, ZNF90, TIMP1

Set: BB-23-PM31_1uM
Dose=1uM, 4-(1-Methylpiperidin-4-yl)oxy-5-propan-2-yl-6-(spiro[3.5]nonan-7-ylmethylamino)pyrimidine-2-carbonitrile, Cathepsin S Inhibitors targeting CTSS (Novartis, 146680893)
Link: https://pubchem.ncbi.nlm.nih.gov/compound/146680893
